Organism: Homo sapiens
Source: Harmonizome dataset Tahoe Therapeutics Tahoe 100M Perturbation Atlas
Set type: drug perturbation
Association: gene-drug perturbation associations by differential expression of gene following drug perturbation
Measurement: gene expression by RNA-seq

Increased expression (100):
B2M FTH1 PABPC1 ZNF292 MYH9 EEF2 MT2A ACTG1 GOLGA4 FTL UGCG ERO1A TOP2A ENO1 HSP90B1 P4HA1 TMSB4X HELZ MATR3 KMT2E RPS8 RPS6 BHLHE40 DDIT4 TBL1XR1
PDIA3 RNF145 TXNRD1 SEPTIN7 NUCKS1 APP SNX9 YBX1 CALR RLF IGFBP3 PTMA NCKAP1 SET OGA EIF4G2 KDM3A EEF1A1 RPS19 UPP1 ELF3 HSP90AB1 FOSL1 EIF4A2 FXR1
KIF5B TPM3 SRRM2 PKM RPL19 CCNL1 PPP2R2A USP3 WAC HNRNPA1 NAMPT PDS5B PCBP2 MAP3K2 RPS3 DCBLD2 ARID2 RPL28 MKI67 VEZT MIER1 TPD52 YTHDC1 RAD23B SPOPL
ANKRD28 FLNA PGK1 APLP2 NAP1L1 LSM14A ARL6IP1 P4HB VEGFA SETD5 XPO1 PDIA6 RACK1 DHRS3 PHIP AXL CANX ANLN CSDE1 CTNNB1 MIS18BP1 LMAN1 RPS12 TNFRSF10B POTEF

Decreased expression (100):
ASPH, PRELID2, TMSB10, HMGA2, AGAP1, PSD3, EGFR, UBE2E2, ALCAM, ZSWIM6, FHIT, BRIP1, INTS6, RAD51B, SVIL, DLC1, OSBPL10, HSP90AA1, CD44, SHANK2, ADAM32, PCSK5, LRRFIP1, RBMS3, GNB1,
AEBP2, SMYD3, CCDC138, LPP, HSPA5, VCL, SPATA13, GPR39, WWTR1, BICD1, HERC4, ITGA6, IMMP2L, CTBP2, TBC1D22A, FLNB, UBASH3B, CMIP, KRT86, LAMA4, TBC1D8, EHBP1, PTPRK, CHST15, SRGAP1,
SIPA1L3, DIAPH3, LRCH3, CAPN2, MAML2, FNIP1, LIMCH1, LAMC1, LAMC2, PRKCA, TAS2R14, SLC20A2, SNX14, PCED1B, FNDC3B, ZBTB20, CREB5, ATXN1, ABTB2, DSCAML1, SH3TC2, MYOF, EPB41L2, SMURF2, DENND1A,
MYO1E, THSD4, RPS6KA2, UBAP2, VCAN, HIVEP2, NABP1, PHLDB2, EXT1, LINGO2, SH3KBP1, SPDYA, ACTN4, ANXA3, ITGA3, ATG7, CDK13, TANC2, ASAP1, CMTM7, RFC3, SCLT1, FGD4, DHRSX, RBPMS

Gene list: Benztropine (mesylate)_HEC-1-A
Benztropine (mesylate) perturbation in HEC-1-A cell line (Tahoe Therapeutics)
